Organism: Homo sapiens
Source: Harmonizome dataset CMAP Signatures of Differentially Expressed Genes for Small Molecules
Set type: small molecule perturbation
Association: gene-small molecule associations by differential expression of gene following small molecule perturbation
Measurement: gene expression by microarray

Increased expression (97):
SLC16A6, PTPRB, ADH1B, MIA2, ONECUT2, ADRB3, HPR, ZNF821, SYT5, MATCAP2, CCNK, CCL27, TFAP2A, CDH2, MEG3, RIBC2, MUC5AC, MDM2, CCDC198, APOC1, GABBR2, PAFAH2, PLA2G3, FCER1A, SIX3,
CCDC170, TMEM51, BCAM, EXOG, ALDOAP2, PMP2, IGFBP5, CALD1, SLC7A8, SCAND2P, COL14A1, ERG, TRO, HSD3B2, ANK3, EFS, PDE4D, APOA1, KIR3DS1, FGFR2, SLC68A1, SPTLC3, GLYAT, DUSP21, DAPK3,
CACNG1, INTS15, PACS1, CACNB4, NRG2, CACNA1G, SCARB2, MIR22HG, FLJ11292, TSKU, DLGAP1, BTF3P11, RAPSN, CASP10, FGF22, CD52, ADAM7, TBX6, KHDRBS2, ESR1, PPP2R5B, HOXD3, ANKRD53, MPPE1, ALDH6A1,
COL8A1, ZNF155, TRAPPC9, SERHL2, EBF2, CHRNA3, ZNF385D, KCND3, FRAS1, KLF6, AMACR, LHX2, GGA3, TAPT1, CLEC10A, DBH, SPTBN1, GRIK2, CD6, ZNF440, SEMG2, CAMSAP1

Decreased expression (100):
ACTR8, ANKFY1, AP5S1, ARHGEF3, ARID5A, ARL4A, ATG9A, BAG4, BBC3, C1QTNF3, C8orf44, CCDC69, CD2AP, CDKN1A, CHAC1, CHMP7, CLCF1, CLEC2B, CRYBB2P1, CTDSP1, CTPS2, CUL9, DKK2, ELP6, ERAP2,
ERCC3, ERI3, ERMAP, FAAP100, FAM53C, FANCF, FCGRT, GDAP2, GNA13, GSTCD, GTF2H2B, GTF2I, GTF2IRD1, HCAR3, HECTD4, IFT46, IKZF5, IL18, KCNMB3, KIF1B, LEMD3, LIMA1, LIN7A, LRP10, LRP5,
MAN2C1, MINAR1, MNS1, NAA80, NOD1, NPIPB3, NUBPL, OSGEPL1, PCSK7, PES1, PGAP4, PHC1, PHYH, PLS1, POLR2F, POMZP3, PRKAR2B, PRR14L, PRR4, PSTPIP1, RC3H2, RFXAP, RHBDF2, RHOBTB1, RNF121,
RNF122, RPL39L, SCML1, SERINC5, SF3B2, SLFN12, SOAT1, SPRING1, TBK1, TFAP4, TGDS, TMEM115, TMEM242, TOLLIP, TRIB1, UNC13B, XYLT2, ZBTB10, ZFP30, ZHX2, ZKSCAN3, ZNF232, ZNF331, ZNF506, ZNF571

Gene list: dicoumarol-2561
